Organism: Homo sapiens
Source: Harmonizome dataset LINCS L1000 CMAP Signatures of Differentially Expressed Genes for Small Molecules
Set type: small molecule perturbation
Association: gene-small molecule associations by differential expression of gene following small molecule perturbation
Measurement: gene expression by L1000 assay

Increased expression (34):
- ALDH1A1 (aldehyde dehydrogenase 1 family member A1)
- ALDH2 (aldehyde dehydrogenase 2 family member)
- APLP2 (amyloid beta precursor like protein 2)
- APOD (apolipoprotein D)
- ATP8A1 (ATPase phospholipid transporting 8A1)
- BEX1 (brain expressed X-linked 1)
- CPM (carboxypeptidase M)
- CTSH (cathepsin H)
- EFS (embryonal Fyn-associated substrate)
- FHL1 (four and a half LIM domains 1)
- GNA11 (G protein subunit alpha 11)
- HOXC10 (homeobox C10)
- IGFBP4 (insulin like growth factor binding protein 4)
- LDOC1 (LDOC1 regulator of NFKB signaling)
- LGALS3BP (galectin 3 binding protein)
- LTF (lactotransferrin)
- MALT1 (MALT1 paracaspase)
- MAOA (monoamine oxidase A)
- MAPK13 (mitogen-activated protein kinase 13)
- MINDY1 (MINDY lysine 48 deubiquitinase 1)
- OLFM4 (olfactomedin 4)
- PHKA1 (phosphorylase kinase regulatory subunit alpha 1)
- PNKP (polynucleotide kinase 3'-phosphatase)
- PRKCZ (protein kinase C zeta)
- SERPINB2 (serpin family B member 2)
- SFRP1 (secreted frizzled related protein 1)
- SPINK1 (serine peptidase inhibitor Kazal type 1)
- SPINT2 (serine peptidase inhibitor, Kunitz type 2)
- SPP1 (secreted phosphoprotein 1)
- SRC (SRC proto-oncogene, non-receptor tyrosine kinase)
- TCN1 (transcobalamin 1)
- TNFSF10 (TNF superfamily member 10)
- TSPAN13 (tetraspanin 13)
- TXNIP (thioredoxin interacting protein)

Decreased expression (32):
- BHLHE41 (basic helix-loop-helix family member e41)
- BNIP3 (BCL2 interacting protein 3)
- BPHL (biphenyl hydrolase like)
- C6orf62 (chromosome 6 open reading frame 62)
- CAST (calpastatin)
- CAV2 (caveolin 2)
- CD44 (CD44 molecule (IN blood group))
- CSRP2 (cysteine and glycine rich protein 2)
- EGLN3 (egl-9 family hypoxia inducible factor 3)
- ERLIN2 (ER lipid raft associated 2)
- FUT1 (fucosyltransferase 1 (H blood group))
- KLF4 (KLF transcription factor 4)
- MAP7 (microtubule associated protein 7)
- MEIS1 (Meis homeobox 1)
- MFAP5 (microfibril associated protein 5)
- MSLN (mesothelin)
- MUC16 (mucin 16, cell surface associated)
- NVL (nuclear VCP like)
- PLAT (plasminogen activator, tissue type)
- PRDX2 (peroxiredoxin 2)
- RGCC (regulator of cell cycle)
- RIPK4 (receptor interacting serine/threonine kinase 4)
- SHB (SH2 domain containing adaptor protein B)
- SMNDC1 (survival motor neuron domain containing 1)
- SPRR3 (small proline rich protein 3)
- STC1 (stanniocalcin 1)
- TFRC (transferrin receptor)
- TIMP3 (TIMP metallopeptidase inhibitor 3)
- TOR1A (torsin family 1 member A)
- TRIB2 (tribbles pseudokinase 2)
- WNT5A (Wnt family member 5A)
- ZFPM2 (zinc finger protein, FOG family member 2)

Gene set: BRD-K68407802_KIN001-055_HA1E_24_h_10_um
